Organism: Rattus norvegicus
Source: Enrichr library Drug Perturbations from GEO
Set type: genes differentially expressed after treatment with a drug or compound
Resource: http://www.ncbi.nlm.nih.gov/geo/

Up-regulated or higher (397):
A1I3, Abhd14b, Ace, Ackr5, Acsl5, Acta2, Actb, Actg1, Actn4, Acvrl1, Ahsg, Akap12, Akr1a1, Akr1b1, Alb, Aldh2, Aldoa, Aldob, Alpl, Ambp, Aoc3, Ap2m1, Apoa2, Apoc1, Apoc3,
Apoe, Apoh, Arf1, Arf6, Arhgap1, Ass1, Atp1b3, Atp5mc2, Atp5pd, Auh, Bhmt, Bin1, Bmp6, Bnip3l, Bsg, C3, Calcrl, Calr, Canx, Casp1, Cav1, Cbx1, Ccl5, Ccnd1, Cd74,
Cdc37, Cdc42, Cited2, Cldn3, Clu, Cnbp, Colq, Coro1a, Coro1b, Cox4i1, Cox8a, Cps1, Crip2, Crp, Csnk2b, Csrp1, Ctbp1, Ctdsp1, Ctsl, Cyb5r3, Cyp26b1, Cyp2a1, Cyp2c12, Cyp2c22, Cyp2c23,
Cyp2c6, CYP2C6V2, Cyp2c7, Cyp2d2, Cyp2e1, Cyp2f4, Cyp3a23-3a1, Cyp4b1, Ddrgk1, Ddt, Dennd3, Dtd1, Dusp1, Dusp6, Dynll1, Ece1, Eef1a1, Eef1g, Eef2, Egfl7, Eif4a2, Eif4h, Eno1, Ephx1, Ezr,
Fabp1, Fga, Fgg, Fkbp1a, Flot1, Flot2, Fmo1, Ftl1, Gapdh, Gas5, Gbp2, Gc, Gda, Gdi1, Gdi2, Gja4, Glod4, Gnai2, Gnas, Gnb2, Gpx4, Gse1, Gsk3a, Gsta5, Gstk1,
Gstm1, Gstm2, Gstp1, Gucy1a1, Hes1, Hmgb1-ps33, Hnrnpab, Hnrnpd, Hnrnpf, Hnrnpu, Hoxa5, Hp, Hpd, Hpx, Hsp90ab1, Hsp90b1, Hspa1a, Hspa1b, Hspb1, Huwe1, Hyal2, Icam1, Id1, Id2, Ifitm3,
Igh-6, Il33, Il4r, Irf1, Irf7, Itgb1, Itih3, Itih4, Jun, Jup, Kcns3, Khdrbs1, Klf4, Klf6, Kng1, Kng2, Kras, Lbh, Ldlrad1, Lgals3bp, Lgals9, LOC100233206, Cyp2c7l1, LOC100361864, LOC100361879,
LOC100362110, LOC100363106, LOC100364212, LOC100365106, LOC100366233, LOC257642, Ces1dl1, Serpina3l, RT1-T24-4, LOC361942, LOC499182, LOC501503, Scd3, LOC687048, LOC688090, Rpl23a-ps20, Ly6c, Lyve1, Magt1, Map3k1, Map3k3, Mapk3, Mapt, Metap2, Mgst1,
Mprip, mt-Co2, mt-Co3, mt-Nd1, mt-Nd2, mt-Nd4, mt-Nd5, Mt1a, Mtarc2, Mx1, Mx2, Mycbp2, Myh11, Myh9, Nckap1, Ndufb8, Ndufs7, Nedd4, Nfib, Nfkb1, Nme2, Nr1d1, Nras, Nrp1, Nucleolin,
Nudt4, Oas1a, Oaz1, Odc1, OLR1696, Orm1, P4hb, Pabpc4, Park7, Pdap1, Pdcd10, Pdia3, Pdia6, Pebp1, Pex1, Pex14, Pf4, Pfn1, Pgam1, Pgap2, Phb2, Picalm, Pigr, Pim3, Pitpna,
Pkm, Pla2g1b, Plat, Plcg1, Plec, Plpp1, Pomp, Pon1, Postn, Ppia, Ppib, Ppp2r1a, Ppp2r2a, Ppp2r5a, Prdx6, Prkar1a, Prkcd, Prx, Psma3, Psma7, Psmb5, Psmb8, Psmb9, Psmd11, Psmd4,
Psme1, Ptma, Ptms, Ptp4a2, Ptprf, Rabac1, Rap1b, Rara, Rbp4, Rpl8l1, RGD1562409, Rpl12l2, Rgs12, Rhob, Rpl11, Rpl12, Rpl17, Rpl17-ps1, Rpl18a, Rpl19, Rpl21, Rpl24, Rpl26, Rpl27, Rpl28,
Rpl3, Rpl30, Rpl35, Rpl36, Rpl39, Rpl41, Rpl5, Rpl6, Rpl7a, Rpl8, Rplp2, Rps10, Rps11, Rps12, Rps15, Rps15a, Rps17, Rps18, Rps2, Rps21, Rps25, Rps26, Rps27a, Rps5, Rps6,
Rps7, Rps9, Rpsa, Rsad2, RT1-A2, RT1-CE12, RT1-CE16, RT1-Cl, Rt1-ec2, RT1-S3, RT1-A, Rup2, S100a8, S100a9, Scamp2, Scd, Scgb1a1, Sdc1, Sec14l3, Serbp1, Serinc1, Serpina1, Serpina3c, Serpinb9, Slc25a1,
Slc25a5, Slc29a1, Slfn2, Sod1, Sox13, Sparcl1, Spock2, Spry1, Sptan1, Srgn, Sult2a1, Sult2a2, Sult2a6, Taf6, Tap1, Tcf21, Tecr, Tf, Thrsp, Tkt, Tma7, Tmbim6, Tmem47, Tnfrsf1a, Tns3,
Tpm4, Tpst2, Tpt1, Tspan8, Ttc3, Ttr, Tuba1a, Tuba1b, Tuba1c, Tubb5, Ubb, Ubc, Ube2j2, Ubr5, Uqcrfs1, Vcp, Vegfa, Vtn, Wfdc1, Ywhae, Zfp36l1, ZH16

Down-regulated or lower (202):
Hsp90aa1, Mgp, Dctn4, Psap, Ctsh, Hadhb, Ckmt1, Rpl4, Cdo1, Trim32, Lyz2, S100a10, Prnp, Rps8, Tcn2, Rpl31, Tmed2, Vps29, Mtch2, Taldo1, Mfge8, Cd151, Cd9, C4b, Csn3,
Alas2, Uqcr11, Rgcc, Ndufc2, Col1a2, Cyb5a, Ndufb9, Ly6l, Hspe1, Tpi1, Defb4, Krt19, Muc1, Rps16, Gpx1, Gabarap, Ly6i, Rpl36al1, Hnrnpk, Maob, Rchy1, Hbb-b1, Cdc42ep3, Cpq, Sdcbp,
Paics, Atp5f1e, Polr1d, Cstb, Myl12a, Ddx50, Hspa8, Uba52, Srsf11, Igfbp6, Myadm, Sult1a1, Aldh1a1, Grn, Psmb4, Dnaja1, Myl6b, Acaa2, Ly6al, Cd36l1, Mrpl52, Lemd2, RT1-Ba, Spon1,
Erp29, RT1-Da, RT1-Bb, Ager, Sirt2, Zfand6, Rps19, Eif4g2, Rpl23, P4ha1, Ss18, Rps3a, Cyp2c13, H2az2, Myl6, Ywhab, Gpx2, Xrcc5, Glul, Fau, Chia, Cnn3, Sftpc, Grb10, Ryk,
Psat1, Hba-a3, Rplp0, HBA1, Prdx3, Gns, Eln, Atp5pf, Rps14, Il18, Rps24l7, Ssr3, Sod2, Aoc1, Capza2, Rpl10, Tmsb4x, Arl4a, Pla1a, Rpl27a, Ncoa4, Ldha, Mrfap1, Tpsb2, Rpl37,
Tsc22d1, Ywhah, Pdpn, Kank2, Lgals3, Cct3, S100a4, Gde1, Atp1b1, Cox7a2, Ctss, Rpl22, Cyp2b1, LOC683399, Ubac2, Slc25a3, Dock8, Capns1, Fbln5, Sec62, Snrpel1, Psma4, Kdr, Cyp2b2, Cd59b,
Rpl9, Hnrnpa2b1, Col3a1, Pip4p1, Prr13, LOC100363671, Ctsd, LOC100362543, Capn2, Atp5po, Ndrg2, Tspo, Rack1, Ctsb, Nxf1, mt-Cytb, mt-Co1, Mcpt1, Rps3, Sh2d4a, Spint2, Cst3, Rab5b, Cxcl14, Serinc3,
Sftpd, Cfb, Cr1l, Cryab, LOC100363434, Gsta4, Ubxn1, Gng10, Pmp22, Xdh, Trappc6b, Tacstd2, Plod3, Fcgr2al1, Tc2n, Anxa5, Vim, Ahnak, RT1-Db1, Ddx3x, Gnb1, Lpl, Fabp5, Ppp1r21, Anxa2,
Capg, Gpc3, Gucy2d

Gene list: fenretinide 5288209 rat GSE3952 sample 3561
Study: GSE3952
